# PHKG2 knockdown 96h PC3

Organism: Homo sapiens
Source: Enrichr library L1000 Kinase and GPCR Perturbations
Set type: genes differentially expressed after knockdown, knockout, mutation or overexpression of the named gene
Resource: https://clue.io/

Up-regulated or higher (300):
TNFRSF4, TFDP3, P3H4, ADAP1, KIAA1614, TRPC2, XIST, KLHL25, GPR15, ZXDB, DNAAF11, SVEP1, HOXA5, PRKCG, CLN8, PTPRB, IGHMBP2, NYX, PLEKHH3, SCNM1, ESR2, MED4, FAM182B, SNRNP35, MTCL2,
CRX, TPH1, PRDM8, MAGEC3, TUBG2, SUSD5, GABRR2, AGGF1, TF, DENND3, GARRE1, RPL37A, DDR1-DT, CYP2C19, ZNF329, IRF2BP1, PPP4R2, UTY, ZNF721, RBM26, FMO3, GABRQ, H2AC18, RPL27, DPP8,
UBE2K, GMEB2, SBNO1, MRPL22, AVPR1A, CNGA3, POFUT2, IQSEC3, LOC145678, SEC23A, ZNF549, ELL, MTRF1L, MS4A5, RAB35, LSP1, KRTAP1-1, GRM8, ZNF611, CYB561, SEMA7A, HCN4, CD248, SLC35G2, FN3K,
SNTB2, HEPH, RPL12, PDGFD, SENP5, SEC24D, RPA4, INTS3, EFCC1, MPG, MAP1LC3B, BTNL3, HCRT, YKT6, PDE12, NMT1, WT1-AS, TP63, C1QTNF1, TBX4, LATS1, PARL, KNL1, HERC4, RYK,
ANKMY1, MZT2B, QKI, TMEM177, TMEM165, MINDY3, ATG101, CDK5RAP3, SLC24A2, GP1BA, AP5S1, GFOD1, FRYL, POMP, AXIN1, RAE1, OGFR, FASN, NCOA3, KRAS, CSH1, PSG1, IRAK4, UBE2I, KIF5C,
PAQR3, CADM3, BNIP2, SEC61A2, NFKB2, SSTR3, HDLBP, NEUROD2, INPP4A, IFNA17, GMPPA, POFUT1, ZDHHC3, BAGE, YAF2, DOCK5, CBLB, MRE11, DUSP12, RALA, TNFAIP3, STAG1, ZNF23, ASCL3, LUZP4,
MFSD11, SNRPG, DRD4, PSMB3, ELOC, HAUS3, ACSS3, INPP5F, ORC6, CNR1, RPS3A, DHDDS, OR3A2, ERMAP, IRGC, FBXO11, DYM, GJD2, DAAM1, EFHD1, MYL9, KPLCE, FOXN3-AS2, PHF14, RPLP2,
RHOH, GTF2A1, HMCES, SPSB3, SMR3B, KRT38, PCDHB8, IGKV1-5, TBCCD1, BRD2, ST7, SNRPA1, SH3PXD2A, FSCN2, OR7A17, GRIN1, HOXD11, TCF4, SMIM14, PDCD1, TLK1, MAP2K5, PKDREJ, TIGAR, DCAF13,
NSDHL, H2AC4, FAM224A, IFNA2, TIMM8A, COMMD8, ZNF407, SLC14A2, NUDCD3, EAPP, HTR3A, BAG4, CCDC85C, COX5B, STAB1, ELF1, HP, PRKY, ATG13, ZNF749, LOC729164, GABRB2, PLK3, AMELY, PRO2964,
SLC12A5, AVP, SBF1, AGRP, SERPIND1, MED6, CEP164, TBX2, CACNA1I, DPP3, FTH1P5, MGAT5, PDE4C, DENND4A, PRPSAP2, GRIP1, U2AF1, TEX12, UBQLN4, FLJ42627, CAAP1, MYT1L, FLJ13224, ADGRG3, ATP6V0A2,
GRK1, NR1I2, NOS1, RBMXL2, DNAJA4, VPS53, LOC202181, CARD14, PTGS2, KDSR, TLE4, BICRA, GGTLC2, RPL13, GFAP, GJC2, INVS, ZBTB10, FAM50B, DDB2, SSTR5, CES1, MEAK7, MAP2K7, SUV39H2,
HPS1, CARS1, PPP1CA, AQP1, RXFP3, IL6, RNF114, EIF2S2, BCL6, ANKS1B, GP6, TRMO, GLB1L, ZNF335, PRPS2, GATA2, GRTP1, HNF1B, ATG4B, RWDD3, PPARA, ALAS1, COX7A2, LOC100507164, CCND1

Down-regulated or lower (300):
KIFBP, TAS2R4, MS4A6A, METAP2, ABCC2, SIL1, RASSF4, CLPTM1, IZUMO4, UBE2L3, IHH, MYH7B, SLC5A6, ADORA1, POLR1E, DNM1, PAOX, NUP205, CEP170B, CYP2C9, OR2F1, PTPN18, DERL1, FMO1, CDC45,
GAMT, ORC5, CDH20, WDCP, WSB1, APBB3, HUNK, CLTC, KIF2A, ARHGEF4, AMOT, OTUD7B, AHCYL1, TIA1, PTCD1, FCAR, UBE4B, GABARAP, HCFC1R1, DHX57, SYCP2, MIIP, RAB3D, POLDIP3, TRAPPC14,
KIF2C, FOXM1, HJURP, CABP1, RO60, SYP, NPHS2, OR7E19P, SUPT7L, MAPK3, CA5B, TBKBP1, MECP2, TADA3, H2BC14, EZH1, DPPA4, RRN3P1, SP140, KLRA1P, OTULINL, GEMIN4, MITF, TIMM9, GALK1,
STAT2, USP5, SMO, CHAF1B, KCNJ13, MTFR1, RAD54L2, PHKG2, TOP2A, TRPC6, RFPL1S, FGF12, CEP55, CR2, RPL29, G6PC2, TRAPPC3, IFNB1, ALDH1A2, OAZ3, PGK2, RTEL1, KAT2B, CNNM1, BAZ2A,
STEAP4, ADCY10, NEUROD4, YOD1, SLC35B1, RNF185, LBR, TAF6, RAD21, CATSPERB, ASPSCR1, IQCE, USP34, NAA80, PSMC2, MAP3K12, YTHDC2, NPRL3, THRB, RPA1, IFT140, SLC5A2, THAP7, TIMP1, COQ9,
FNDC8, IL37, HMG20B, TSN, MERTK, ADGRB3, DOK2, ARSD, SLC35C1, SAMHD1, ZSCAN12, LSM3, RERE, EXO1, THAP11, MIR600HG, PSMC3, OSBPL10, SMIM2, HLA-B, ADRA2B, FOLH1, OR5I1, BCL2, CSDE1,
HSPA1L, IARS2, MTOR, RRP9, GNPDA1, WDR3, H4C13, RAD51D, TAS2R13, WASHC5, SCN3B, BMP3, ZBTB32, CMTM6, TSBP1, PAGE4, COG5, OR12D3, MAML3, LDHAL6B, FANCA, ABHD3, NFATC2IP, PMPCB, CDC25B,
MYBPH, SP3P, FOLH1B, BET1, FUZ, RUSF1, NOX4, PLCH1, WDR77, HADHA, PRIM2, IMMT, NHERF2, BUB1, MIOS, TMLHE, SRPK1, MAP4K4, TACSTD2, GCKR, KIF22, DEPDC1, RPS14, KLHL2, MTRR,
MECR, BRCA1, PGRMC1, TNFRSF11A, TEX264, CEP72, CAMK2G, COL18A1, SNX10, TRPC7, RNF32, MYL3, PTH1R, CCNT2, SLC29A1, NCAPH, ADAMTS7, LSM5, LOC440434, E2F8, PRMT7, RIMS2, NRF1, UBQLN3, MIF,
TIMELESS, ASPN, DFFB, RUFY1, AGO1, GADD45GIP1, ZSCAN32, MTMR11, SNRPD3, APEX1, CORT, SIRT3, CACTIN, DCAKD, ERAP1, SUCLG2, KCMF1, PAGR1, BCL7C, BIRC2, RPAP1, ZNF688, ABCC9, PHF1, ATP6V0A1,
RABIF, FIRRM, PDPR, GIMAP4, PEX11B, CHMP4A, SIM1, RPL39, SLC6A15, GTF3C2, FHL3, AGTR2, CAD, GRHL2, VAMP3, NAGK, ZNF76, AP1B1, PUM1, POGZ, GABRA3, C1orf216, MAK, STRADA, APTX,
PPM1G, RALYL, AGK, PRSS23, ARAF, SNTB1, SLC6A16, C16orf95, SLC36A1, MPDZ, UBR7, OR7E24, IRF3, RPN1, MRM2, TROAP, AQP2, STX4, GUCY1B2, GSAP, ATAD2, MCPH1, EXOC5, CAST, SLC34A1
